Gene list: Obesity C0028754 human GSE474 sample 236
Species: Homo sapiens
Database: Enrichr library Disease Perturbations from GEO
Study: GSE474
Set type: genes differentially expressed in disease samples or models against controls
Resource: http://www.ncbi.nlm.nih.gov/geo/

Up-regulated or higher (371):
ACADM, ACAT1, ACSL1, ACSL3, ACTA1, ACTN3, ADIPOQ, AGL, AHNAK, AKR1C1, AKR1C2, AKR1C3, ALDH2, ANKRD2, ANKRD46, ANXA6, ARL6IP1, ARL6IP5, ARPC5L, ATP1A2, ATP1B1, ATP5F1A, ATP5F1B, ATP5MC3, ATP5MF,
ATP5MJ, ATP5PB, ATP5PF, BAG3, BANF1, BIRC2, BTBD1, BTG2, C1orf115, CAB39, CALCOCO2, CAND2, CAT, CCDC69, CCNG1, CCT4, CCT7, CDK2AP1, CEBPB, CEP85, CFL1, CHCHD2, CIAO2B, CKM, CLEC3B,
COA3, COMMD3, COPB2, COPS5, COQ8A, COX17, COX6C, COX7B, CSRP3, CSTB, CTBP1, CTCFL, CTNNB1, CTSL, CUTC, CYB5R1, CYB5R3, CYCS, DBI, DDAH1, DDIT4, DDX5, DEK, DEPTOR, DHX32,
DLK1, DNAJB4, DPP8, DUSP13B, DYNLRB1, DYNLT1, DYSF, ECI2, EEF1B2, EEF2, EGLN1, EIF3J, EIF5A, ENO3, ETFA, FABP7, FAM53C, FBXO40, FEZ2, FHL2, FHL3, FKBP3, FOS, FSTL1, FTL,
G0S2, GABARAP, GATM, GBE1, GHITM, GHR, GLRX, GMPR, GOT2, GPBP1L1, GPD1, GPX4, GSTT1, GTF2A2, GTF2IP1, GTPBP8, GYG1, GYPC, GYS1, H1-2, H2AZ1, H3-3B, HADH, HADHB, HBG2,
HDGF, HIGD2A, HLA-A, HMGN2, HMGN3, HMOX1, HNRNPA2B1, HNRNPH1, HNRNPK, HOMER1, HOXC6, HSP90AA1, HSPA1A, HSPA1B, HSPA2, HSPB3, HSPB7, HSPE1, IARS1, IDH2, IDI1, IGHG2, IMPA2, ITM2B, JTB,
JUP, KBTBD2, KCMF1, KCNS3, KIAA0232, KLF10, KLHDC3, KLHL41, KPNA3, LAMTOR5, LAPTM4A, LAPTM4B, LEPROT, LIMCH1, LOC100505584, LOC399491, MAFB, MAOB, MAP7D1, MAPK6, MBNL1, METTL9, MFAP5, MICU2, MID1IP1,
MKNK2, MLF2, MORF4, MORF4L1, MORF4L2, MPC1, MPC2, MRPL3, MT1E, MT1F, MT1H, MT1HL1, MT1X, MT2A, MXI1, MYBPC2, MYH1, MYL12B, MYL6B, MYOM1, MYOM2, NAA50, NBR1, NCKAP1, NDRG2,
NDUFA3, NDUFA6, NDUFAB1, NDUFAF1, NDUFB3, NDUFB4, NDUFB5, NDUFC1, NDUFS2, NDUFV2, NEDD8, NIBAN1, NIPSNAP2, NPM1, NR3C1, NRAP, NUDT3, OPHN1, OR7E47P, OSBPL11, OXCT1, PALMD, PAM, PARK7, PCBP1,
PDLIM3, PEBP1, PHB2, PHKG1, PHTF2, PHYH, PKIA, PKM, PLA2G4C, PLIN1, PLN, PNRC2, POLB, POLR2J, POPDC3, PPA1, PPP2CA, PPP3CB, PRDX1, PRKCQ, PRMT1, PRRG1, PSMA1, PSMA3, PSMA4,
PSMA6, PSMB3, PSMB4, PSMB5, PSMB6, PSMB7, PSMC2, PSMD1, PSMD7, PTGDS, PTGES3, PTP4A1, QDPR, RAB5IF, RAC1, RAD23A, RAD23B, RAF1, RAN, RBBP7, RDX, REEP1, REPIN1, RNF115, RNF146,
RPL13AP6, RPL34, RPL3L, RPL4, RPL8, RPS13, RPS15, RPS26, RPS9, RRAD, RRAGA, RTN2, RTN4, S100A1, SAR1B, SATB1, SCN1B, SCN4A, SDHA, SDHAP1, SELENOP, SELENOW, SERPINF1, SF3B1, SGCG,
SGK1, SH3BGR, SH3GLB1, SIRT2, SIX1, SLC25A3, SLC38A2, SLIRP, SMPDL3A, SNURF, SNX3, SPAG7, SPARC, SRP14, ST13, STAMBP, STARD7, STRAP, SUCLA2, SYNE2, SYNM, SZRD1, THAP12, THOC7, TIMM8B,
TMBIM6, TMEM47, TMEM59, TMEM70, TMT1A, TNKS2, TOB1, TOMM70, TPM2, TRIB1, TRMT5, TSC22D1, TSPAN3, TSPAN8, TSPYL1, TUBA1C, TUBA4A, TUBB4B, TXNL1, UBA52, UBAP2, UGP2, UQCRC1, UQCRC2, USF2,
USO1, USP13, USP25, USP47, USP9X, VAPA, VAT1, VCL, VDAC1, VDAC3, VPS35, VPS52, WWP1, YBX1, ZBED1, ZBTB16, ZC3H11A, ZCCHC24, ZFAND5, ZNF106, ZNF706

Down-regulated or lower (229):
SESN1, TTN, TAF10, IMPDH2, EEF1A2, RPL26, HNRNPAB, HBA1, CISH, MLLT11, RPL11, SLN, ARID5B, TM6SF1, MUSTN1, LGALS1, RPL39, LDHB, MYOT, SPTB, RPL19, EIF3E, FBP2, NFKBIA, RPS4X,
GAMT, MYH7, FHOD3, CLIC5, NQO2, PRSS23, MYO18A, PTP4A3, CSDE1, COX6A2, EEF1A1P9, UQCR10, TOMM7, EIF4EBP1, EEF1G, ANP32B, RPL7A, GTPBP6, NAP1L1, GAPDH, RPS12, PFDN5, HBB, GSN, MB,
TMBIM1, USP32P2, BCL6, RPLP0, IL32, FN1, CAPNS1, A2M, MOAP1, HSPA8, DCN, RACK1, MYBPC1, NES, HMGB1, SERPINB6, IPO7, S100A6, RPS25, HNRNPA1P10, RPL10, NNMT, MYOZ1, ACTN2, TNNI1,
ACTG1, RIOK3, RPL35A, B2M, ATP2A1, POSTN, LOC653513, RPL24, DDR1, MYL11, IFRD1, RPS15A, THBS4, BAG1, RPL41, DYNLL1, ZNF532, TCAP, RPS3, DUSP1, AMPD1, RPS27A, PSMC3, PTPN3, FLII,
CSNK2B, NDUFS3, APOD, PINK1, ATP6V1G1, LDHA, TMA7, RPL30, RPL13A, DBNDD2, TRAPPC2L, NACA, CHCHD3, RPL3, CACNA1S, MYL1, MMP2, UBC, RPL18AP3, SPARCL1, NOP53, UBB, TPM3, RPL36AL, CYP1A1,
S100A4, ADNP, CCN2, TNNI2, FTH1, SLC25A4, RPL23A, MGST3, NDUFA1, RPS3A, MACROD1, HSPB8, PFKFB3, CASQ1, FHL1, EXOC3, EEF1A1, BLTP1, MGP, FNBP4, RPL27, GTF3A, GNAS, OXA1L, HNRNPA1,
RPS28, U2AF1, PDK4, OPTN, RPS5, TNNT1, MYH6, HSPA5, TPM1, RPL37, ADI1, STBD1, RPL36A, RPL13, RYR3, EIF3G, SSR4, NME1-NME2, SMARCD3, DDX17, TRIM28, NMRK2, RPL18, TNNC2, HSPB6,
SMYD2, TNMD, FABP3, RGPD8, RPL9, COL1A2, TUFM, COX8A, HEBP2, DPYSL3, ATP6V0B, NPTN, DYNC1H1, COL3A1, RCAN2, RPLP2, RPS24, ACTB, BAG6, UCHL1, HSPB1, RPS17, ABLIM1, RPS11, RPS7,
MRPL33, RGCC, PPP1R3C, CASQ2, VIM, RPL14, ATP2A2, CALM2, RPL10A, RPL17, CFD, PYGM, POLR2I, CD63, RPS29, TPD52L1, CNBP, VPS4A, FAU, ZNF91, RPS27, MYH2, CRYAB, EIF3F, ATF4,
ATP5PO, LPL, PABPC4, TNNT3
